Organism: Homo sapiens
Source: Harmonizome dataset Tahoe Therapeutics Tahoe 100M Perturbation Atlas
Set type: drug perturbation
Association: gene-drug perturbation associations by differential expression of gene following drug perturbation
Measurement: gene expression by RNA-seq

Increased expression (100):
- NDRG1 (N-myc downstream regulated 1)
- HMGA1 (high mobility group AT-hook 1)
- FN1 (fibronectin 1)
- ERO1A (endoplasmic reticulum oxidoreductase 1 alpha)
- TSC22D2 (TSC22 domain family member 2)
- PABPC1 (poly(A) binding protein cytoplasmic 1)
- ADAM9 (ADAM metallopeptidase domain 9)
- NAMPT (nicotinamide phosphoribosyltransferase)
- MAL2 (mal, T cell differentiation protein 2)
- UBA6 (ubiquitin like modifier activating enzyme 6)
- TOP2A (DNA topoisomerase II alpha)
- RNF145 (ring finger protein 145)
- BHLHE40 (basic helix-loop-helix family member e40)
- HSPA5 (heat shock protein family A (Hsp70) member 5)
- CCNL1 (cyclin L1)
- TFG (trafficking from ER to golgi regulator)
- CTNNB1 (catenin beta 1)
- FTH1 (ferritin heavy chain 1)
- MSN (moesin)
- GPRC5A (G protein-coupled receptor class C group 5 member A)
- MT2A (metallothionein 2A)
- USP3 (ubiquitin specific peptidase 3)
- POTEF (POTE ankyrin domain family member F)
- FXR1 (FMR1 autosomal homolog 1)
- MAP4K5 (mitogen-activated protein kinase kinase kinase kinase 5)
- ANXA5 (annexin A5)
- FOSL1 (FOS like 1, AP-1 transcription factor subunit)
- PCBP2 (poly(rC) binding protein 2)
- MSMO1 (methylsterol monooxygenase 1)
- NUP58 (nucleoporin 58)
- EEF1A1 (eukaryotic translation elongation factor 1 alpha 1)
- ELL2 (elongation factor for RNA polymerase II 2)
- HSP90AB1 (heat shock protein 90 alpha family class B member 1)
- EIF4G2 (eukaryotic translation initiation factor 4 gamma 2)
- UGCG (UDP-glucose ceramide glucosyltransferase)
- TACSTD2 (tumor associated calcium signal transducer 2)
- FAM13A (family with sequence similarity 13 member A)
- DHX9 (DExH-box helicase 9)
- ZNF292 (zinc finger protein 292)
- EEF2 (eukaryotic translation elongation factor 2)
- CAPZA2 (capping actin protein of muscle Z-line subunit alpha 2)
- NCKAP1 (NCK associated protein 1)
- GARS1 (glycyl-tRNA synthetase 1)
- ARRDC3 (arrestin domain containing 3)
- NFKB1 (nuclear factor kappa B subunit 1)
- TMBIM6 (transmembrane BAX inhibitor motif containing 6)
- RYBP (RING1 and YY1 binding protein)
- ITGB1 (integrin subunit beta 1)
- TXNRD1 (thioredoxin reductase 1)
- CD46 (CD46 molecule)
- TBL1XR1 (TBL1X/Y related 1)
- LOC112694756 (uncharaterized LOC112694756)
- ECT2 (epithelial cell transforming 2)
- DHX15 (DEAH-box helicase 15)
- SNX9 (sorting nexin 9)
- MIER1 (MIER1 transcriptional regulator)
- AZIN1 (antizyme inhibitor 1)
- ARL5B (ARF like GTPase 5B)
- ATP13A3 (ATPase 13A3)
- TNIP1 (TNFAIP3 interacting protein 1)
- B3GNT5 (UDP-GlcNAc:betaGal beta-1,3-N-acetylglucosaminyltransferase 5)
- NFKBIA (NFKB inhibitor alpha)
- DCBLD2 (discoidin, CUB and LCCL domain containing 2)
- RAD23B (RAD23 nucleotide excision repair protein B)
- PPP2R2A (protein phosphatase 2 regulatory subunit Balpha)
- MATR3 (matrin 3)
- G2E3 (G2/M-phase specific E3 ubiquitin protein ligase)
- DDIT4 (DNA damage inducible transcript 4)
- CD83 (CD83 molecule)
- HIF1A (hypoxia inducible factor 1 subunit alpha)
- NFKBIZ (NFKB inhibitor zeta)
- MEF2A (myocyte enhancer factor 2A)
- MTMR3 (myotubularin related protein 3)
- CPNE8 (copine 8)
- RTN4 (reticulon 4)
- HSPA8 (heat shock protein family A (Hsp70) member 8)
- SF1 (splicing factor 1)
- TRA2B (transformer 2 beta homolog)
- RBM33 (RNA binding motif protein 33)
- PELI1 (pellino E3 ubiquitin protein ligase 1)
- SPOPL (speckle type BTB/POZ protein like)
- SREK1 (splicing regulatory glutamic acid and lysine rich protein 1)
- BNIP3L (BCL2 interacting protein 3 like)
- RNF19A (ring finger protein 19A, RBR E3 ubiquitin protein ligase)
- KHDRBS3 (KH RNA binding domain containing, signal transduction associated 3)
- HNRNPA1 (heterogeneous nuclear ribonucleoprotein A1)
- YBX3 (Y-box binding protein 3)
- CDK17 (cyclin dependent kinase 17)
- PEG10 (paternally expressed 10)
- PSMD14 (proteasome 26S subunit, non-ATPase 14)
- PPP1R2 (protein phosphatase 1 regulatory inhibitor subunit 2)
- SH3BGRL3 (SH3 domain binding glutamate rich protein like 3)
- QKI (QKI, KH domain containing RNA binding)
- KDM1A (lysine demethylase 1A)
- CAV1 (caveolin 1)
- CLDN4 (claudin 4)
- TAGLN2 (transgelin 2)
- ELF3 (E74 like ETS transcription factor 3)
- FAM3C (FAM3 metabolism regulating signaling molecule C)
- PDIA6 (protein disulfide isomerase family A member 6)

Decreased expression (100):
PTMA, ACTG1, FTL, TPT1, RPL35A, EXT1, SAMD4A, TMSB10, LPP, FBXO32, LIMCH1, ZSWIM6, EIF1, HLA-B, RPS29, ISG15, WSB1, IFI6, LMO7, RPS8, RPLP1, RPS13, VCL, GOLGB1, PARP14,
RPL34, IFI16, LAMB3, IFI27, CAVIN1, MYO1E, SQSTM1, HLA-A, TPM4, EFNA5, RPS27A, RPS23, RPL37A, TMSB4X, RPL31, MAP3K13, CSTB, AP3B1, ITGA2, SH3KBP1, TTC3, VIM, SEC31A, SOX4, ARID4B,
ASH1L, RPS25, RNF213, RPL23, RPS24, IFIH1, TM4SF1, RPLP2, CD2AP, RPS3, RPL38, RBM47, CTNND1, RPL9, IFITM3, ERBIN, MCU, FNIP1, S100A10, UBE2H, ARHGAP5, CCND1, ALCAM, CEP350, SP100,
PDLIM5, HLA-E, CD63, RAI14, SCFD1, FBXO11, MX2, CTBP2, NUMB, LMNA, EEF1D, ANKHD1, KPNB1, ARIH1, FBXO34, EIF2AK2, HNRNPU, RRBP1, ENO2, CDK13, EPCAM, RPS10, RABGEF1, RAB7A, COXFA4L3

Gene list: Bisoprolol (hemifumarate)_NCI-H2347
Bisoprolol (hemifumarate) perturbation in NCI-H2347 cell line (Tahoe Therapeutics)
